Organism: Mus musculus (genes given as human orthologs)
Source: Harmonizome dataset GEO Signatures of Differentially Expressed Genes for Transcription Factor Perturbations
Set type: transcription factor perturbation
Association: gene-transcription factor associations by differential expression of gene following perturbation of transcription factor
Measurement: gene expression by microarray

Increased expression (275):
ARHGAP35, SULT1C2, RHOB, COQ4, PLGRKT, MRC1, NDRG1, GALNT4, GJB1, ABHD16A, AKR1B10, NT5C3A, KANK2, TK2, ANGPTL4, TF, SLC2A1, LYPD6, DYNC1I2, GSTA4, LYVE1, PIK3C2G, PLLP, SLC22A25, TMEM63A,
LY6D, NEK7, BIN1, SCARB1, GML, MYRF, NRN1, TGFBR2, TNK2, COL18A1, ANKRD54, RBP1, ADPRH, SEMA3C, PGAP4, RNASE4, SETD4, RFLNB, ARHGAP6, CTSB, RAB14, SLC25A17, NAGA, CEPT1, TUSC3,
ASL, LAMTOR2, THNSL2, EID1, BAG1, GPCPD1, HPN, TMEM176A, MLLT3, TSC1, B3GALNT1, LGMN, ENPP5, CYP2S1, SLC16A6, SLC25A12, CTBS, TST, GRHL1, SRI, SLC45A3, ALCAM, IGDCC4, BCAP31, PAQR7,
PTPN13, CA2, PLAGL1, YAF2, AGPAT3, SLC25A1, LAMB3, ARFGAP2, PEAR1, ARNT2, TFG, PLPP3, CTSE, FZD4, ABCC3, POLR1HASP, COPS2, NIT2, LDHD, FUT2, MFGE8, CAPN5, LY6G6E, SHISA5, PAQR8,
KLHL27, TIRAP, CFI, TMEM176B, SARDH, PDX1, ZNF618, AGFG2, PRSS8, ENPP1, CYP51A1, BAIAP2L1, PPM1L, CREB3, SLC52A2, ZSCAN26, NCALD, DYNLT3, SGPP1, GAS6, MUC13, FERMT3, MOV10, ARHGEF28, GJC1,
RTP4, PAPLN, BAIAP2, ZFP36L1, SPRY4, PTGR1, CPD, SLC25A32, DEGS1, PEX7, ETFB, SPHK2, CD164, PABIR1, ELOVL2, MSMO1, KLHL22, KRT18, LDLRAP1, CCDC181, GPT2, RHEB, GNAS, IDH1, GHR,
HNF1B, ARRDC4, KRT23, HGFAC, FBXL6, HMGCS1, DHX32, ACOT1, CLMN, STARD10, ISCA2, TRIM24, REXO4, CDR2, CPXM2, ZFP1, P2RX1, PCBD2, WRNIP1, FBXO9, TNS2, RNF113A, BCL9L, FXYD3, ERC1,
MAD2L2, AP5B1, WWC2, CBR4, NPC2, VCPKMT, ISG20, DENND10, PLD3, SLC2A2, CSTB, PTPN18, BTC, MEIS2, ALDH6A1, TMEM38B, CTSC, DLGAP1, FXR1, CXCL10, HEBP1, ACAA2, ITGA1, RAB11A, PHLDB2,
MAOB, SCAMP5, EMC7, SQLE, F10, GRTP1, GNG13, FOXA1, USP18, RSAD2, PDK4, N4BP2L1, EI24, HMGCL, ADAM9, ATP6V1B2, GBE1, TCF4, RELA, ITM2C, PPP2CA, PAXX, SAR1B, MINPP1, ABCA2,
TFF2, SLC16A12, PLIN3, SLC22A23, ZBTB38, INPP1, H6PD, ELK3, ANKRD40, RNPEPL1, MYADM, GADD45B, EFHC1, ATXN10, STX6, ASAH1, TOX3, NEURL3, LRRC4, MPV17L2, STARD5, FGA, BACE2, TMEM161A, PPARG,
TOR1AIP2, GSTM1, CTNS, TRAFD1, ERO1B, VSIG2, TIMP3, CLIC3, MOCS1, CPT1A, TMEM179B, SLC25A23, UGP2, LPAR6, FRMD4B, C6orf89, LYPD6B, IL1RN, SLC6A9, FAM162A, H19, MLPH, TSPAN1, NR0B2, ORAI3

Decreased expression (453):
MS4A18, DNASE1, ATP6AP2, RNF24, WSB1, PPP2R5D, ALDH16A1, HSD11B2, SLC38A1, BEND7, HEXA, DNAH8, CDC42BPB, CA13, REG3A, UBP1, MTCH2, OAT, EPCAM, CELSR2, ENPEP, PPFIA3, INSM1, PLCD1, DERL1,
AAMDC, KITLG, SNPH, PAPSS1, CNDP2, LRBA, OXCT1, CPNE2, ADH4, NR1D2, PRR15, TMIGD1, TRPM4, ANKRD13A, VWA1, VDR, SLC5A6, MMD, VIL1, GALNT1, RAB11FIP3, WDR48, LUZP1, CRYZL1, DCLK3,
LARP1B, CLDN15, ARB2A, APBB2, LZIC, GLOD5, VEGFC, SUSD2, PEPD, FAAH, SERF1A, SEMA3B, PLCB3, TLE3, ZSWIM7, AP1AR, MFSD6L, SRF, SLCO2B1, VSTM5, MCOLN2, RFNG, KDM6B, TBKBP1, RAB15,
DOCK1, CNDP1, EGF, H2AZ2, ATP11B, CSNK1G1, SEMA6D, GSE1, COX7A1, CNNM4, SLC12A7, DRC3, CDH17, RUNDC3B, NR1D1, ASPA, HECTD4, PMP22, TRIAP1, PRR5, GIP, SLC1A1, MCM3AP, ZHX2, TM7SF3,
ACP6, CAMK1D, CTH, ACYP2, HOMER2, ARHGAP29, RTCA, PROS1, PANX1, PCCB, MAP3K21, NEUROD1, TFPI, EDN2, GJB3, AMN, TMEM120A, LTA4H, WHRN, CCDC116, SNRPN, SNURF, THOC7, EXOC3L4, RIPK2,
ACOT11, HADH, GYG1, GFOD2, ABCA1, DHRS7B, PKNOX1, PUM2, GPX2, TFEB, DGKA, KLC1, PROSER1, SH3RF1, WNT2B, PITPNM1, GFI1, MPND, VRK3, TBL1XR1, SNX25, ITPR1, GRK2, C11orf86, TRIM2,
MLF2, RTTN, ARL6IP1, PITHD1, SEMA6A, GNA11, SLC51A, DHRS7C, CLIC5, TMCO4, DPEP1, SPIN1, SPECC1, NKIRAS1, CSF2, DHFR, NUAK2, FBLN1, MYL7, ABCD1, ATPAF2, AS3MT, DHRS11, RWDD2B, PDZK1,
MSRA, ABCB1, PCNX3, LRP12, CRP, ADD1, ENO3, SPINK1, SOCS3, MEFV, ITPK1, GGCT, TDP2, NEO1, XRN1, CANX, NAB2, FARP2, CDK11B, RBSN, ABCG5, RNF208, PIPOX, C7orf57, ANXA13,
CA4, DBP, FRYL, ADORA2B, CAMTA2, TNS4, TNFRSF11A, GSDMC, CANT1, GPX1, GNE, E2F5, GSR, ASTN2, OSGEPL1, SLC25A15, LIPE, CST6, ESD, DNAAF1, FAM168B, MTFMT, ANO6, TNPO1, SLC23A1,
SLC30A9, IL33, ZYX, PANK2, STK10, PLEKHF1, TXN, F2RL2, CDS1, TRIM31, FKBP1A, XPNPEP2, DLL4, ABCB6, USH1C, LZTR1, SACM1L, FAM114A1, DYNC1H1, DPYD, SLC35E1, PRPSAP1, FAM151A, TRDMT1, SNX19,
HCAR2, STK35, MYRFL, NEK6, SLC8A1, ACER3, JDP2, MRO, PEX13, ASNSD1, TALDO1, PEX1, CDA, FNTB, HLA-A, HPS5, SDCCAG8, SGPL1, MAPK1, ME2, IQSEC2, MTF1, ARHGEF19, MAOA, AKR1A1,
KDM5B, LRRC19, SETD7, FIBIN, SEPTIN5, KAT7, CNNM2, CERK, GDPD1, COMT, MTM1, MYO7B, NTS, PPP1R9A, NOMO1, VIPR1, ZDHHC7, HIPK2, TPH1, HNF4A, CRELD1, MGST2, LIMD1, HOXA2, GSDME,
NACC2, LRIG3, RMND1, HBS1L, TTC3, REG4, LDB3, PCDH10, FAM76B, TLN1, NHSL1, HPS1, WFS1, TAC1, LPGAT1, PRKAA2, CHCHD7, APAF1, SLC22A4, FARP1, TMEM139, TMTC4, SCRN2, TGS1, UBXN8,
ATP1B1, LNX1, DIDO1, PACSIN2, PARD3, GLCCI1, CLCA4, PRDM4, FEZ2, AMDHD2, TRIM35, GOLGA1, NR6A1, TPSG1, USP45, RAB17, SLC39A5, GGT1, TMEM50B, ERBIN, KRT19, ZNF503, TC2N, TTLL4, IFIT2,
NCSTN, EPHX1, FNTA, CXXC1, PCBD1, HLA-DOA, LYNX1, AEBP2, TOR1AIP1, CARHSP1, SLCO2A1, ZFAND3, RCHY1, LTBR, SHPK, MGST1, APOC2, PNKP, PCGF5, ZDHHC6, S100A6, TMIE, PARM1, DYNC1LI2, IRF7,
ERRFI1, FAM20A, ZNF513, TM4SF4, TUT7, PXMP4, BPGM, AFTPH, SPTLC2, OPN3, ITPR3, CHST15, NIT1, SPATS2L, SCGB3A1, FUCA1, ZNF512B, SERPINF1, SLC38A9, MCMBP, MDP1, DHX58, ALS2CL, TMEM123, FUT8,
NSMAF, MKNK2, LGALS3BP, NSF, FKBP5, TBC1D9, FBXO28, NEK8, PPA1, FOXQ1, DHCR24, MPDU1, PAQR5, SULT1D1P, ISG15, RGL2, SUGT1, AGPS, ZNF410, BCKDHA, HSD17B7, MEA1, HS6ST1, HS3ST1, CHRM3,
AMH, ANXA10, COMTD1, CRADD, CITED4, TRIM32, COG2, TBC1D2B, ZMYND11, ZNF467, F5, RBMS1, BGN, KLF7, TMEM79, TMEM64, GPKOW, PDGFRB, FDFT1, RNF31, ARF4, RASEF, ID2, ZNF280C, PSD4,
SPRR1A, EPB41L1, MPZL2

Set: cdx2_21074721_jejunum_epithelium_lof_mouse_gpl10773_gse23436
Study: GSE23436
Link: http://www.ncbi.nlm.nih.gov/geo/query/acc.cgi?acc=GSE23436
